Set: Haloperidol
Species: Homo sapiens
Database: Enrichr library LINCS L1000 Chem Pert Consensus Sigs
Set type: genes differentially expressed after treatment with a drug or compound
Resource: https://maayanlab.cloud/sigcom-lincs/#/Download

Up-regulated or higher (247):
PCLAF, HSD11B1, RRAGD, TYMS, BBOX1, INSIG1, TIMM9, F12, AHNAK2, PITX1, FMO2, TFPI, IFIT1, PSMB8, PTGFR, AGA, GAP43, HP, ARG1, DCK, ACOX2, AK4, LYN, SLC5A6, ZC3H13,
NQO1, CRABP1, MAB21L1, NEK2, PXMP2, CHODL, KRT19, IGFBP6, QPRT, FMO3, POLE2, GREB1, CFI, CEP55, ELOVL2, PPIF, LPXN, CYP51A1, GABRP, CDC25B, MCOLN1, PAH, BUB1, TOP2A, LIPG,
KRT15, TM4SF1, NUCKS1, CRABP2, SCD, GLUL, ADA, ALDH1A3, ALDH3B2, RAD23B, SCML1, ALDH3A1, SPP1, SERPINA3, ADH5, DBI, KLK6, TPBG, AKR1B10, FGFBP1, ACAT2, SMC1A, DHCR24, SPINK5, ERG28,
AHSG, TF, NPY, ADH1C, AMBP, OXA1L, FDFT1, ADH1B, EGR2, TYRP1, NPC2, IDI1, S100A7, FADS1, MAB21L2, LTF, HTR2B, ASPM, MAD2L1, DHCR7, PLIN3, C7, COMMD8, CXCL8, NSG1,
ANP32B, RDH11, PUF60, SORL1, BHLHE40, BARD1, UGT2B4, PBK, UBE2C, ALB, CHI3L2, BST2, IFI16, GATM, CLEC11A, BAALC, PLP1, SQSTM1, KHDRBS3, DDX60, BCL2A1, DLK1, LSS, GINS2, HPRT1,
PNPLA3, AQP9, PHACTR1, UGT2B28, NME5, LPIN1, SNRPB2, HSD17B7, SC5D, CFB, LBP, MDK, TRAPPC2L, NEU1, EEF1D, IQGAP2, ROPN1B, PTN, F9, THYN1, PTDSS1, MATN2, STMN2, GPX7, PLK1,
ABCB4, MAFB, APCS, TTK, FABP7, DZIP1, DDIT3, PCNA, ESD, CXCL12, CNIH3, CD52, HMGB2, DPYD, CD69, PI3, MGP, ANO1, ASCL1, DGLUCY, SLC2A10, TKT, SLC38A6, CHL1, RARRES1,
ALCAM, SQLE, VRK1, FDPS, LDLR, TMEM97, FABP5, ADD3, DLGAP5, FADS2, CKS2, NMI, HMGCS1, CDH2, TRPS1, HMGCR, CPVL, HMMR, IGFBP4, ANPEP, PHLDA1, LY6D, EBP, LEPR, ST3GAL6,
PIR, GNPDA1, MOK, CDKN3, PEG3, SCG5, PDZK1, GGH, ARPC1B, BEX1, ESR1, TMEM38B, CCNA2, UAP1L1, ARHGDIB, CDC20, PSMD10, KLK10, RBP1, AMDHD2, LYRM1, COMMD4, CP, SERPINB2, CHEK2,
HSBP1, ASS1, SLPI, BIRC5, TSPAN3, RGS4, NFATC4, RPL26L1, PTX3, DCPH1, PPBP, MSMO1, ZNF226, DOK5, APOA1, S100A9, HSP90AA1, MYB, SERPINC1, CHI3L1, PIPOX, CRYZ

Down-regulated or lower (247):
ABCG1 ABL1 ACO2 ADARB1 ADIRF AKAP9 AKR1B1 ALOX5AP ANOS1 AOC3 APOLD1 AQP3 ARG2 ASNS ATP2A2 AUTS2 AVPI1 AXL B4GALT3 BAG3 BASP1 BNIP3 BTBD3 CAMSAP2 CASP10
CAV2 CBX7 CCN2 CCND2 CD55 CHAC1 CHIC2 CKB CLC COG5 COL11A1 COL15A1 COL4A5 COL5A2 CPE CRISPLD2 CSGALNACT1 CSNK1E CST3 CTBP2 CUX1 CXADR CXCL10 CXCL11 CXCL13
CXCL9 DENND5A DEPP1 DES DLX5 DNAJA3 DSP DST DUS1L DYNLT1 E2F2 ENAH EPCAM EZR FAM13A FERMT2 FGFR3 FILIP1L FKBP11 FKBP4 FNDC3B FOLR1 FOXO1 FSTL3 FXYD6
FYN FZD5 GADD45A GJA1 GLRX GNA11 GPC4 GRIA2 HEBP2 HECA HEPH HERPUD1 HEY1 HSP90B1 HSPB8 ID1 ID3 IDO1 IER3 IKZF1 IL15RA INHBA ITGA6 JAG1 JCHAIN
JUP KANK1 KCNK3 KDM5D KIAA0040 KLC1 KRT17 KRT18 KRT7 LAMA5 LIMCH1 LRRC15 MAGEB2 MAN1A2 MAN2A1 MAOA MAP2K1 MAP7 MAST4 MEF2C MET MEX3D MICAL2 MLLT11 MLLT3
MT1M MYH10 MYH9 MYO10 NCOR2 NDRG1 NEDD9 NELL2 NFIL3 NLRP2 NME4 NR4A1 NR4A2 NTS NUAK1 NXN ODC1 OSBPL10 P3H2 P4HB PALM PDE4D PDGFC PFKL PFKM
PFKP PGGHG PIEZO1 PIK3CA PIN1 PIP5K1B PKD2 PLA2G4A PLD3 PLEKHA5 PLPP1 PLS1 PLXNB2 PMM2 PMP22 PPP3CA PRAME PRG2 PRUNE2 PSAP PTGS2 PTK2 PXDC1 PXN QPCT
RAB25 RAI14 RAI2 RAPGEF2 RELB REXO2 RGCC RHOB RNF19B RPS4Y1 RPS6KA5 RRS1 RTN1 SAT1 SCNN1A SEC14L1 SEMA3C SERPING1 SERPINI1 SGK1 SH3BP4 SH3GLB2 SIK1 SLC25A14 SLC30A1
SLC39A14 SLC6A8 SLC7A1 SLC7A5 SLCO4A1 SNX10 SOCS1 SOCS2 SOD2 SOX9 SPRED2 ST18 STC1 STK38L TBC1D9 TCF4 TCIM TENT4A TES TESK1 TFPI2 TGFB1 TGM2 TLE2 TLE5
TLN1 TMEM184B TMPRSS2 TNFRSF12A TNFRSF21 TNFSF10 TNFSF4 TPD52 TPSAB1 TPSB2 TSPAN13 TSPAN7 TUFT1 VEGFA VOPP1 VWF WFS1 ZBTB16 ZEB1 ZNF395 ZNF586 ZNF652
